Organism: Homo sapiens
Source: Harmonizome dataset LINCS L1000 CMAP Signatures of Differentially Expressed Genes for Small Molecules
Set type: small molecule perturbation
Association: gene-small molecule associations by differential expression of gene following small molecule perturbation
Measurement: gene expression by L1000 assay

Increased expression (71):
RBP4, AKR1C2, ERBB3, H1-0, IMPA2, NQO1, CCN3, UCHL1, KYNU, GPX2, HERC5, ANXA4, AOX1, FAH, WFDC2, PFKL, ANG, IGF2BP3, CEBPB, ABCB6, CRIP1, MAMLD1, FTH1, STC2, GDPD5,
EPHX1, ALDH2, OAT, AKR1C1, GCLC, ALDH6A1, CTTN, VAT1, RAP1GAP, FGB, ADH6, ALDH5A1, HSD17B11, HADH, PAH, AKR1B10, CFB, ARID5B, TXNRD1, DEFB1, CBS, ABHD4, DSP, WDTC1, SPP1,
OPTN, CAST, TSKU, SULT1A1, UGDH, PHYH, CYTH1, HMOX1, SORBS3, CPT1A, PDGFC, TWF2, RHOB, NUPR1, BCL6, BDH1, AKR1C3, PCK1, 1060P11.3, IFIT1, GPER1

Decreased expression (53):
ADAM19, AREG, ARHGDIB, BHLHE41, CA2, CADM1, CAV1, CCND2, CD200, CD24, CHI3L2, CHN1, COL1A1, COL1A2, CYB561, ELK3, FABP5, FABP7, FILIP1L, GAL, GATA3, GNAS, GPRC5A, GRWD1, HBEGF,
HOPX, ICAM1, IER3, IGL, LDLR, LTF, LUM, P3H2, PDLIM3, PEG3, PLA2G2A, RGS1, RGS5, RRM2, S100A8, SERPINE1, SFTPC, SQLE, SRGN, TACSTD2, TCF4, TFAP2B, TMPRSS2, TNC, TNFRSF12A,
TPPP3, TSPAN5, VIM

Gene set: BRD-K07667918_linsitinib_HEPG2_24_h_3.33_um
